# BRD-K96776591

Organism: Homo sapiens
Source: Harmonizome dataset LINCS L1000 CMAP Chemical Perturbation Consensus Signatures
Set type: small molecule perturbation
Association: gene-small molecule associations by differential expression of gene following small molecule perturbation
Measurement: gene expression by L1000 assay

Increased expression (223):
ITSN1, PRSS21, DENND5B, MAU2, MAP3K4, AOC3, DKC1, ARHGAP6, XRCC6, VGLL3, CACNA1C, SCMH1, UBE3C, CRYBG2, LAMP1, TMEM127, DMRT1, MYO7B, SYNE2, SMAD3, PDGFRB, CTPS1, CTIF, NR1I2, MPRIP,
CHST3, FAM168B, PFKFB3, TNFAIP1, LEFTY1, CRTC3, OLIG2, GOSR1, C6orf47, LPA, AGGF1, RPL41, NDRG3, KIF5C, EEF1A1, PKM, GRB14, CLCC1, KDM5C, KCTD7, IL12B, TAF15, RANBP3, FKRP, MSL1,
PRND, LY6G6D, BACE2, PCYOX1, EIF5B, PANK2, PKP3, PLSCR4, DEPDC5, MYH11, SH3BP5, TCEAL4, HNRNPU, NAA50, CDS2, NOTCH2, IMPDH2, NEFH, SMG6, GPSM2, GAA, SHISAL1, TUBB2A, KLF7, RABGAP1,
ST3GAL1, SEMG2, STAT3, ESF1, E2F3, ATP9A, ZNF696, THPO, PHACTR4, DDX4, RMND5B, GBP2, SEMG1, ABCF1, TLE2, EHD1, SEPTIN7, PA2G4, HTR2A, GPR132, OLFM4, CFL1, URB1, PABPC4, CSF2,
WNT2B, OR7A10, KIF3B, TIMP4, R3HDM1, KIFC3, DHX16, ANP32B, NCKIPSD, ZNF282, RNF17, CTCF, ZNF512B, MBTPS1, MYLK, RPGRIP1L, VPS54, NUDC, PLA2G1B, RRP12, OR10J1, XIAP, PTH, MAPK1IP1L, CPSF4,
TBC1D10B, SPOCK1, SAMD9, SRF, FBXO22, BAHD1, DDX21, DMXL1, CKMT2, RPL23A, ARHGEF18, MCF2, SFPQ, B4GALT5, ITGB5, TM4SF20, SLC2A4, SERPINB5, GPR35, P2RY2, ILF3, MINK1, CHRD, PTBP1, LPAR2,
SREK1IP1, NBPF10, MGLL, UTP14A, ELAVL2, ELK4, SSRP1, LMO7, CTSZ, DDX19A, DENND2B, SLC22A3, CHIT1, NFATC2IP, SMARCE1, TIMELESS, DDRGK1, DVL3, UTF1, ZNF813, RPS18, ZCCHC24, OR7A17, DPYSL3, MAT2A,
GLRA3, TCOF1, TYRO3, HGFAC, PRDM5, PES1, LARP4B, TMPRSS2, LSM14B, EMSY, TCN1, TCEA2, IQGAP1, TBL3, ANTXR1, CLSPN, RRP1, SOX13, SF3A1, TNIP3, RNF138, CLUH, CANT1, AP3S2, TNPO3,
NAA60, SGCG, ZNF613, EPB41L4B, PRKCSH, NRXN2, MUC13, RRP1B, RBM4, B4GALT2, RASL10A, AMELX, DHX9, PACSIN3, PHLDA2, VPREB1, ERP29, KCNN2, PAXIP1, NF1, KDM1A, PACS1, PBX2P1

Decreased expression (250):
RPS3A, RPS15A, RPS27A, CLEC1A, TRIM48, NDUFA1, PRKAR2B, PGRMC1, FGL2, MYCN, LCE2B, PLGRKT, RGS9, FCGR2B, ARF4, FMO5, SPIB, RHOH, ATP4B, ABHD6, CBLIF, CDSN, C11orf21, EAF2, H2BC3,
BIRC3, ARL6IP5, BIN2, EPHA4, COX8A, NDUFB1, UBR7, MADCAM1, SLC28A3, ABCA12, PTPN22, SEC61B, TBX10, AIF1, CD8A, ANKRD28, CYSLTR2, SIX3, TM6SF1, RAB32, H2BC15, PTGS1, GTF2A2, POM121L2, SLC46A3,
CNGB3, CSRNP3, ITGAM, TMCO1, FAABTP, CD33, NDUFA8, KRT2, RPLP0, PAK3, RPL22, PSMD14, UCHL3, EOLA2-DT, H2BC9, CSF1R, TFAM, METTL5, GUCY1A1, ADCY7, TEX13B, PNP, MYL12A, CYB5A, UQCRQ,
CTSC, LIPF, ZMYM5, CST6, NDUFA7, NDUFB8, OCA2, MRPS16, SSX3, MYOC, ARPP21, GTF3C3, HSPE1, PDE6D, CALCRL, PLA2G4C, HPGDS, ADRB3, MICU2, PREP, RENBP, SNX29, PPIB, N4BP2L1, TFDP3,
RB1, PRAMEF11, FSHB, PGLYRP4, CLEC4A, OTUB2, LY6G6C, CHST4, RPS21, RPA3, RAB4A, ORC4, CSH1, RGS1, GLRX, POLE3, HAND2-AS1, ATOX1, MFF, ACYP1, CSF2RB, OSTM1, P2RY14, LMO2, PYCARD,
TBX19, RAB40AL, MAP3K13, DHRS7, COMMD8, LOC100130331, MCOLN3, PACC1, PTENP1, CREG1, MTRF1, MOXD1, SYT2, PECR, DSC1, G3BP1, CD300A, IL37, UBE2A, MAP2K6, FCER1A, NCK1, CD180, ATP12A, HOXA5,
PHYHIP, RALGPS2, DUSP10, ABI3BP, HYDIN, CNNM1, RAD51AP1, BCL6, EXPH5, PSORS1C2, HLA-DQB2, ACSM1, CALU, ING4, SCNN1G, ANO3, RPS29, ABCA4, KIR3DL3, LGALS2, ENOPH1, FMO4, MRPL34, C11orf16, LGALSL,
CIITA, COX7B, CACNG3, ZNF362, PDK3, WNT8B, CHRNA1, HHAT, SERTAD3, DCTN3, NT5C3A, GSTA4, CD48, MRAP, ERP44, NFYA, EIF1B, SLC6A15, ISCU, NCF4, CD207, ALOXE3, AASDHPPT, RAPGEF5, JHY,
GSTCD, CCNK, PKIA, TFPI, SDF2L1, CCZ1B, MRPL49, UNC5C, DPF3, GVINP1, RBX1, PARD6B, OSER1, ARL5A, RELB, CD1A, SPCS1, ZC3H15, CNR2, PSMB7, TMED10, SIGLEC7, SGPP1, LILRA4, CT55,
CLIC4, ATF6B, KCNA2, ATP4A, CNIH4, CHPT1, ATP6V0A2, PRKG2, RPS5, POLE2, RANBP17, HIKESHI, MPC2, FRMD4A, VDAC1, HES2, PSTPIP1, MRPL9, RBFOX1, UCK2, TIMM17A, MYOZ2, ITGB1BP1, MRPS15, MYF6
